Organism: Homo sapiens
Source: Enrichr library LINCS L1000 Chem Pert
Set type: genes differentially expressed after treatment with a drug or compound
Resource: https://clue.io/

Up-regulated or higher (43):
ABCA5, ABCA6, AKR1C3, APOE, ARL4A, ART1, B9D2, CACNA1I, CCDC177, CDK10, CEP72, CEP83, CNOT4, CTBP2, CTF1, DDB2, DGCR6L, DOCK9, EDEM1, ELAVL2, ELOVL6, ENC1, FAM163A, FBLN1, FGFR2,
FOXC2, FOXL1, FZD1, GNL3L, HLF, HLTF, IFT81, MPC2, NCK2, NOL3, NR1H2, P4HA2, PGRMC1, RASGRF1, RHOV, ST3GAL5, STXBP1, ZNF862

Down-regulated or lower (42):
ZNRF4, ATP6V0C, FOXG1, ZRSR2, FOXJ3, CDH4, TBC1D13, PGAM1, NR3C1, AGL, CMAS, LMX1B, ZNHIT1, TBC1D1, ATP2A3, LSM14A, ZPBP, MARS1, MRPL24, CROCCP3, IGFALS, PMP22, PVR, BTBD7, HAVCR1,
CPNE6, CD93, CACNB1, ZP2, CPOX, ZNF93, POLR1HASP, ALDH7A1, ZNF84, APLNR, CNOT4, ZSCAN16, ZNF839, IDH3G, PDS5A, ANO10, GABRR2

Gene set: CPC005 A375 24H-eburnamonine (-)-10.0
